Organism: Mus musculus
Source: Enrichr library HDSigDB Mouse 2021
Set type: gene signatures collected for Huntington's disease research
Resource: https://www.hdinhd.org/

Genes (356):
Abhd11, Aco2, Adap1, Adck1, Adi1, Afg3l2, Ahsa1, Akt1s1, Alg14, Alg8, Alyreffm7, Ankhd1, Ap1b1, Ap5s1, Apobr, Arhgef10l, Arhgef18, Armc10, Armc6, Arpin, Aste1, Atf5, Atl3, Atp13a2, Atp2a2,
Aven, B9d2, Banf1, Bckdha, Blnk, Bloc1s5, Bop1, Bpnt2, Btk, C1qbp, Capn1, Card9, Cast, Ccdc34, Ccdc43, Ccdc81, Ccl2, Cd84, Cep152, Cetn2, Cfp, Chchd3, Chmp2a, Chst14, Cks2,
Clec7a, Clk4, Cnpy3, Cntln, Cntnap2, Coa4, Cobll1, Cog7, Commd1, Coq2, Coro1a, Cpap, Cplane2, Crtap, Cstf2, Cxcl11, Cxcl12, Cyb5d1, Ddt, Ddx10, Defa31, Dera, Dis3l, Dnaja4, Dnajb12,
Dnajc11, Dnajc25, Dnajc3, Dnpep, Dock7, Dph2, Dpp3, Dpp9, Drap1, Drosha, Dus3l, Ebna1bp2, Eif2b3, Elovl1, Enc1, Endog, Epc1, Esr1, Exosc3, Exosc5, F13a1, Fam174a, Fancd2, Fastkd2, Fbn2,
Fbxo6, Fcrl1, Fermt3, Fez2, Fmnl2, Folr2, Frmd4a, Fuom, Gadd45gip1, Gbe1, Gfm1, Gimap8, Gmip, Gmppb, Gosr2, Gpatch2, Gpatch4, Gpr84, Grwd1, Gtf2f2, Gtf2ird2, Gtf3c6, Guf1, Hamp2, Haus4,
Hcfc1, Hdgf, Hrob, Hsp90b1, Hspa1l, Hsph1, Hyou1, Icam1, Idh2, Igfbp4, Il12rb1, Il27ra, Ipo4, Iqcg, Iqck, Irak1, Itfg2, Itga4, Itpa, Kcng1, Kcnj5, Kcnk13, Kcnk6, Kcnma1, Kdelr2,
Knop1, Lancl2, Larp7-ps, Lars2, Letm1, Lgals9, Lrfn4, Lrp8, Lsm1, Lst1, Lyrm2, Mad2l1, Man2b2, Marco, Mccc2, Mcm5, Mettl1, Mgat4a, Mgll, Micos13, Mipep, Mlec, Mlkl, Mlycd, Mpdu1,
Mphosph6, Mrpl12, Mrpl15, Mrpl24, Mrpl27, Mrpl54, Mrps35, Mrps7, Mthfd1, Mtmr12, Mvb12b, Myo10, Myo1e, Myo5a, Myo7a, Naaa, Naga, Nans, Nat8f6, Ndufa10, Ndufa9, Ndufab1, Ndufaf5, Ndufaf6, Ndufs3,
Nfkbib, Niban3, Nipsnap2, Noc3l, Nog, Nol6, Nr1h3, Nras, Nrp1, Nsdhl, Nupr1, Odc1, Odf2, Olfm1, Os9, Osgin1, Pak1ip1, Parpbp, Parvb, Parvg, Pbdc1, Pbp2, Pcbd1, Pccb, Pde12,
Pdia6, Pemt, Pes1, Pgls, Phpt1, Pigw, Plk4, Plod3, Plpp5, Pnoc, Poglut3, Polr1c, Polr3d, Polr3f, Ppid, Ppp1r3f, Prpf38a, Prxl2a, Prxl2c, Psma4, Psmb5, Psmg1, Ptrhd1, Pum3, Pus1,
Pvrig, Pycard, Qtrt1, Rad51ap1, Rad51d, Rap2a, Rarres1, Rasgrp3, Rassf4, Rbm28, Rbmx, Rbmxl1, Rcn1, Rgs12, Rgs19, Rnh1, Rps21, Rps6ka4, Rrp12, Rrp15, Rrp9, Rtca, Rtl6, Rtp4, Scimp,
Sec23b, Setd4, Setdb2, Sfxn4, Sidt2, Siglecl2, Sik1, Sirt2, Slc18b1, Slc1a5, Slc25a14, Slc27a3, Slc2a8, Slc2a9, Slc35a2, Slc35b1, Slc38a12, Slc38a7, Slc45a3, Slc5a6, Slk, Smarcb1, Smc2, Snrpf, Snx22,
Spag7, Spats2l, Spcs3, Spib, Spryd4, Srm, Srpk2, Srrd, Stab1, Stx8, Sulf2, Susd1, Suv39h1, Syncrip, Tango2, Tedc1, Thop1, Tifab, Tigar, Timm21, Tmco4, Tmem268, Tnfaip8l2, Tnfrsf17, Tnfsf13,
Toe1, Tomm40, Tor3a, Trex2, Trmt1, Trpv2, Tsen2, Tspan4, Ttc27, Ttf2, Tuba1a, Tuba1b, Tubb4b, Txndc17, Tysnd1, Tyw3, Uba7, Ubfd1, Ubiad1, Ufc1, Ung, Urb2, Vbp1, Vps29, Vps35l,
Wdr12, Wdr90, Zbtb3, Zdhhc24, Znhit2, Zpr1

Gene list: Genes Down-Regulated In Genes Changed In HDACi 106 Vs Vehicle Treated Friedreich Ataxia Carrier Blood Cells GSE30933
Study: GSE30933
